Organism: Homo sapiens
Source: Enrichr library LINCS L1000 Chem Pert
Set type: genes differentially expressed after treatment with a drug or compound
Resource: https://clue.io/

Up-regulated or higher (138):
RALA, IGBP1, F2RL1, HAL, PLIN2, EIF4B, FXYD2, TSPAN31, CHKB, GSN, SOX4, IRS2, SYNJ2, CCNG2, ST13, MYC, SYNE3, DALRD3, HDAC6, PAN2, SAMD4A, IMPDH2, PLCG2, CAMK2N1, LAMC2,
EPHA4, DNAJB2, ADGRE5, EDN3, BSG, H2AC25, GPX4, HMGA1, N4BP2L1, PILRB, FOXD1, LETMD1, CCND1, SRPX, SNHG32, CCL18, WDR45, SYNGR3, EPS8, JADE2, DARS1, RPL36, ZSCAN18, HTRA2, MIR22HG,
LGALS3, SULT1C2, LOC399491, ITPRID2, TANK, PROM1, NPIPA1, OPTN, CYRIA, ANXA4, NOTCH2NLA, CDKN1A, RORA, ABCG1, VEGFC, ABCC3, TPP1, VCAN, MYO6, VAT1, GALC, ANK3, RASGRP1, TRAK2, HOMER3,
SOX9, PIEZO1, IDS, CCDC85B, STX1A, PABPC4, KLHL21, F13A1, PDGFC, NT5E, H3-3B, HMGA2, THBS2, SPATA20, GAA, KDM5B, SST, ADAMTS5, CCN2, PIK3IP1, MGAT4B, NPC1, SMAD3, KLF6, ZNF292,
CDK19, GOLGA8A, CAMLG, CBLB, RAB29, CIRBP, WDR13, CHI3L1, CTSK, VNN1, CTDSP2, SNCA, IGF2BP3, PKIG, NBPF10, DKK1, EPAS1, KLF7, ARAP2, FNBP1, PEG3, CD44, DUSP6, KLF4, WDTC1,
AMIGO2, CNIH3, OSBPL1A, MAP4K4, DUSP22, SPRY4, PKD1P1, NPC2, SH3BP5, BTG1, TTC3, RNASET2, EIF3D

Down-regulated or lower (128):
- TMEM14A (transmembrane protein 14A)
- PDIA3 (protein disulfide isomerase family A member 3)
- IGFBP2 (insulin like growth factor binding protein 2)
- MARS1 (methionyl-tRNA synthetase 1)
- ALDH3A1 (aldehyde dehydrogenase 3 family member A1)
- WDR77 (WD repeat domain 77)
- SKP2 (S-phase kinase associated protein 2)
- CDC25A (cell division cycle 25A)
- ASNS (asparagine synthetase (glutamine-hydrolyzing))
- C1S (complement C1s)
- CFI (complement factor I)
- HSPA5 (heat shock protein family A (Hsp70) member 5)
- ID1 (inhibitor of DNA binding 1)
- DDIT4 (DNA damage inducible transcript 4)
- TACSTD2 (tumor associated calcium signal transducer 2)
- SEC22B (SEC22 homolog B, vesicle trafficking protein)
- EMP2 (epithelial membrane protein 2)
- DTL (denticleless E3 ubiquitin protein ligase adapter)
- PITX1 (paired like homeodomain 1)
- SLPI (secretory leukocyte peptidase inhibitor)
- P4HB (prolyl 4-hydroxylase subunit beta)
- CDC7 (cell division cycle 7)
- TARS1 (threonyl-tRNA synthetase 1)
- RGS1 (regulator of G protein signaling 1)
- ESR1 (estrogen receptor 1)
- PSME2 (proteasome activator subunit 2)
- MCM3 (minichromosome maintenance complex component 3)
- GINS3 (GINS complex subunit 3)
- GLRX2 (glutaredoxin 2)
- GBP1 (guanylate binding protein 1)
- TIMM17A (translocase of inner mitochondrial membrane 17A)
- CCL2 (C-C motif chemokine ligand 2)
- SPTSSA (serine palmitoyltransferase small subunit A)
- ICMT (isoprenylcysteine carboxyl methyltransferase)
- ATP1B1 (ATPase Na+/K+ transporting subunit beta 1)
- CFB (complement factor B)
- CSRP2 (cysteine and glycine rich protein 2)
- SERINC5 (serine incorporator 5)
- NDUFS6 (NADH:ubiquinone oxidoreductase subunit S6)
- MCM5 (minichromosome maintenance complex component 5)
- MCM10 (minichromosome maintenance 10 replication initiation factor)
- NAT1 (N-acetyltransferase 1)
- PSAT1 (phosphoserine aminotransferase 1)
- PPP1R3C (protein phosphatase 1 regulatory subunit 3C)
- PCNA (proliferating cell nuclear antigen)
- TSPAN13 (tetraspanin 13)
- SUV39H1 (SUV39H1 histone lysine methyltransferase)
- POLE2 (DNA polymerase epsilon 2, accessory subunit)
- HNRNPAB (heterogeneous nuclear ribonucleoprotein A/B)
- TYMS (thymidylate synthetase)
- SRSF1 (serine and arginine rich splicing factor 1)
- DHCR24 (24-dehydrocholesterol reductase)
- FGA (fibrinogen alpha chain)
- TPD52L1 (TPD52 like 1)
- MYCBP (MYC binding protein)
- CRABP2 (cellular retinoic acid binding protein 2)
- NME1 (NME/NM23 nucleoside diphosphate kinase 1)
- FEN1 (flap structure-specific endonuclease 1)
- TMEM176B (transmembrane protein 176B)
- RRM2 (ribonucleotide reductase regulatory subunit M2)
- TK1 (thymidine kinase 1)
- CYB5A (cytochrome b5 type A)
- SEL1L3 (SEL1L family member 3)
- AQP3 (aquaporin 3 (Gill blood group))
- KRT13 (keratin 13)
- LMNB1 (lamin B1)
- TF (transferrin)
- KCNK3 (potassium two pore domain channel subfamily K member 3)
- CENPU (centromere protein U)
- SCNN1A (sodium channel epithelial 1 subunit alpha)
- PSPH (phosphoserine phosphatase)
- PMAIP1 (phorbol-12-myristate-13-acetate-induced protein 1)
- PTGDS (prostaglandin D2 synthase)
- MYBL2 (MYB proto-oncogene like 2)
- PDIA4 (protein disulfide isomerase family A member 4)
- C3 (complement C3)
- SLC39A8 (solute carrier family 39 member 8)
- CFH (complement factor H)
- PGAM1 (phosphoglycerate mutase 1)
- PCP4 (Purkinje cell protein 4)
- ALDH2 (aldehyde dehydrogenase 2 family member)
- CDH1 (cadherin 1)
- FOLR1 (folate receptor alpha)
- BCHE (butyrylcholinesterase)
- EIF4EBP1 (eukaryotic translation initiation factor 4E binding protein 1)
- GINS2 (GINS complex subunit 2)
- PCLAF (PCNA clamp associated factor)
- HAT1 (histone acetyltransferase 1)
- LIMCH1 (LIM and calponin homology domains 1)
- MED21 (mediator complex subunit 21)
- P3H2 (prolyl 3-hydroxylase 2)
- RAD1 (RAD1 checkpoint DNA exonuclease)
- SUB1 (SUB1 regulator of transcription)
- SORD (sorbitol dehydrogenase)
- ALDH1A1 (aldehyde dehydrogenase 1 family member A1)
- CXCL9 (C-X-C motif chemokine ligand 9)
- KRT19 (keratin 19)
- MLEC (malectin)
- TUBG1 (tubulin gamma 1)
- GINS1 (GINS complex subunit 1)
- FGG (fibrinogen gamma chain)
- CLU (clusterin)
- CCND3 (cyclin D3)
- LRRC59 (leucine rich repeat containing 59)
- CYP4B1 (cytochrome P450 family 4 subfamily B member 1)
- WARS1 (tryptophanyl-tRNA synthetase 1)
- ZWINT (ZW10 interacting kinetochore protein)
- PGK1 (phosphoglycerate kinase 1)
- DUT (deoxyuridine triphosphatase)
- CCND2 (cyclin D2)
- BNIP3 (BCL2 interacting protein 3)
- SLC16A3 (solute carrier family 16 member 3)
- EIF5A (eukaryotic translation initiation factor 5A)
- TRIP13 (thyroid hormone receptor interactor 13)
- TFRC (transferrin receptor)
- ASS1 (argininosuccinate synthase 1)
- MLLT11 (MLLT11 transcription factor 7 cofactor)
- KIFBP (kinesin family binding protein)
- PARP1 (poly(ADP-ribose) polymerase 1)
- CDK2 (cyclin dependent kinase 2)
- KRT7 (keratin 7)
- PIR (pirin)
- CDC6 (cell division cycle 6)
- RAD51AP1 (RAD51 associated protein 1)
- LYZ (lysozyme)
- TNFSF10 (TNF superfamily member 10)
- CYCS (cytochrome c, somatic)
- AKR1C3 (aldo-keto reductase family 1 member C3)

Gene set: LJP005 HS578T 24H-NVP-BEZ235-0.37
